# A549 RESVERATROL 1ΜM 72H

Organism: Homo sapiens
Source: Enrichr library Sciplex Drug Perturbation Signatures 2025
Set type: genes differentially expressed after treatment with a drug or compound
Resource: https://jaspar.elixir.no/

Up-regulated or higher (500):
EXOC6 SCMH1 AP2B1 SMAD5 PEMT HIP1 LINGO2 GTF3C2 DCAF6 TVP23B PRXL2A SYT17 RPL15 SETBP1 PLA2G4A FHIT HMGCS1 RALGAPB LRCH1 ITCH SLC38A10 PDIA3 IL6ST GSK3B KMT5B
EGLN1 CATSPERB ARHGEF12 PRKAG2 CNTN1 TRAM1 TTC3 NKTR GANAB RABAC1 EVA1C USP53 RPS9 SESTD1 PICALM BMP2K LRMDA PLCB1 KYNU MAP4 SOS1 FCHO2 FBXO11 PPP3CA PARP4
CD109 GORASP2 CEMIP2 NEDD9 MACF1 ADAM10 PPP2R2C NFAT5 USP22 CDK12 SHANK2 FGA UBE2Q2 ABLIM1 ECE1 LPGAT1 FOSL1 PTPN4 NDEL1 PHYKPL FAM107B LIMCH1 RDX RPL18 NECTIN2
TBCE THRAP3 ACACB CHD6 AKAP12 FAM169A RC3H2 LTBR PAPSS2 SMOC1 FBXL2 ZBTB20 PRKAA1 FRS2 P3H2 PHACTR2 RHPN2 HNRNPD RPS27A SYNJ2 TNFSF15 TRPC1 RALGAPA1 DCP1A PDXDC1
BMPR1B PTPRM DIAPH2 HOMER2 ATP2A2 PLOD2 AGR2 NUP98 MRNIP GPCPD1 SLC20A2 RAP1GAP2 SPRED1 ATOSA PDE8A PPIB KIF13B HNF1B BPTF CYBA ARB2A RNF24 EPS8 ITGAV TJP1
OPA3 NAV2 SETDB1 ITPR2 BIRC6 GOLPH3L DNAJC22 ARFGEF3 PPARG SLC44A1 IGFBP3 GABRB3 SMARCD1 PLAUR FGB OGA VCAN SVIL PHKB CDYL STK24 BICD1 GFPT1 VGLL4 CTTN
PAPPA SUCLG2 KIAA1549 FARP2 RPL3 RC3H1 ABCB7 UBA2 SREK1 LRRK2 SCAF8 MTCL1 KLF6 PMEPA1 GLCE KLF7 SLTM SHLD1 CDH17 ITGB4 ZFAND3 PPM1A SLC12A2 BAG1 DCBLD2
NRAS SEPTIN9 SNX6 PALLD PHLPP1 MTDH KLHL5 SLC41A2 CRIM1 BMPR1A SMYD3 NLN VEZT RELB FYCO1 SUN1 ABCC3 ZNF292 ATF7IP2 USP9X PTPRK HDLBP RPL13A ZNRF3 XPC
CANX ZNF518A NTRK3 RPL37A TMEM165 FGG CREBBP FAM13B WSB1 NRDE2 SHPRH NCOA6 ST3GAL5 AGO3 SMARCA1 DNM1L ZNF644 ERN1 TGFB2 FNBP4 TANC2 GRAMD1A RHOQ UBAP1 NR1D2
SENP6 SLC35F5 CD99L2 ERC2 PRICKLE2 RNF10 OSBPL10 DOCK5 DNM2 TMOD3 ELOF1 RPS16 CRY1 SAMD4A AXL PON2 IGSF1 DENND4A EML4 SMG9 TARBP1 CFH TACC1 DARS1 TMEM117
ZMYM2 KIAA0319 RAB1A NCOA3 PTBP3 BCAS3 MUC5B FLVCR1 PHF20 GOSR1 PRKCA MED13 ATG2B KLF5 DKK1 SMOX MUC5AC ST8SIA4 QKI VIRMA UNK SEC31A PAN3 TRAPPC9 PSEN1
LGALS3BP CPLANE1 KAT6B NOSTRIN GOLGB1 TARS3 RNPS1 BAZ2B BMPR2 CA12 ANK3 RAPGEF2 GBE1 ITGB5 ANXA4 EFNA5 AFF4 NT5C2 ACOT7 FSTL4 LDLRAD4 PPARA ATP2B4 HPGD CREB3L2
TMEM184B RNF111 RPL28 CXADR PTPN11 CABLES1 SMURF2 TM4SF20 RPLP0 TXNDC11 ROBO1 PTBP2 LRRK1 PAWR SMAD2 FGL1 RNF115 PDGFD DSCAM P4HA1 UBE3C DENND5B UBN1 JADE1 CUL4B
MAP4K5 ST3GAL1 FOXP1 CP WWC1 APPBP2 ZNF33A PDS5A ANKRD30A ATF6 PTGS2 LRRFIP2 ZNF281 GLG1 ATP2B1 ARID4B CTBP2 TRPC4AP MIB1 SREBF2 BRAF DUSP4 PLEKHH2 YIPF4 APPL2
KCNT2 AKT3 EIF2AK4 SLC23A1 P4HB METTL2A MYO1D SLC2A13 RNF13 WDR59 LGALS8 FOXO1 TTC39C TSG101 TMEM65 DPY19L1 ZMAT4 PRPF40A DCAF1 TBC1D8 CACNA1D FILIP1 ZC3H12C DSCAML1 KPNA1
IMMP2L RALY UBE2K DYNC2I1 PRKCSH CYP2S1 RASEF TGFBR2 HNF1A GALNT15 NEB DENND4C KANK1 RALGPS2 PRKN TMEM41B EIF4B HGD SLC36A4 ENAH ABHD17C RBM39 NR3C1 PCBP2 PPP2R3C
NPLOC4 WAC LLGL2 NSMAF PTPRF RPF2 LGR4 RAI14 RPS18 OPHN1 STAMBPL1 WDR35 EYA2 GPRC5A WDR72 CDC27 SEPTIN6 USP32 SEMA3C SMURF1 CLIP4 PDE3A RPS11 PCDH9 COG5
THSD4 ATP9A CRTAC1 ETNK1 DENND5A GEN1 SSH1 CYFIP1 CNNM2 SNAP25 PSMD11 CCDC68 MAST2 PIP5K1A NCOR1 DAPK2 FBXW7 BMP6 ATP9B ARHGAP26 SLC4A7 CNTNAP3 NBEAL1 PDK4 NRG1
ENSA NBEA ADAM17 LTAP1 MCU PLPP3 FN1 APP CYP3A5 RNF19A TP63 ZBTB38 ANGPTL4 ALCAM RILPL1 SBNO1 TRIM44 RBM26 RPS6 C5 RHOBTB1 SRGAP1 RNF145 HLCS GOLGA4
CHD3 CNOT9 TFPI CSNK1D RPS6KA3 ARIH1 SKIL MYO9A INO80 MTUS1 GPC6 CYP20A1 TMEM260 PGK1 RORA ZBTB44 RPTOR ELF2 ARHGEF28 NPC1 GCC2 RAB11FIP1 REV3L RPS3 PDLIM5

Down-regulated or lower (500):
AAK1, ABCC1, ABCC2, ABCC4, ABCG2, ABHD12, ABL2, ABTB3, ACACA, ACIN1, ACTN1, ACTN4, ADCY8, AFAP1, AGFG1, AHCY, AHCYL2, AHNAK2, AKR1B1, AKR1B10, AKR1C1, AKR1C2, AKR1C3, ALDH1A1, ALDH3A1,
ALG8, ANKFY1, ANKRD17, ANO10, ANP32A, ANXA1, AP1G1, AREG, ARID1A, ARL15, ARRB1, ASCC1, ASH1L, ASPH, ATAD2, ATG7, ATP1A4, ATP1B1, ATP5F1C, ATP6V0E1, ATRN, ATRX, AVPI1, B4GALT5, BABAM2,
BFAR, BICDL1, BLVRB, BOD1L1, BRCA1, BRCA2, BRIP1, BTBD1, CAB39, CACNA2D1, CADPS2, CALR, CAMK2D, CAPNS1, CAPZA2, CASP8AP2, CAVIN1, CCDC88A, CCND1, CCND3, CCNI, CCNT1, CD44, CDC42SE2, CDC73,
CDK6, CEACAM6, CELF1, CENPB, CENPE, CENPF, CENPP, CEP128, CEP350, CERS6, CHORDC1, CKAP5, CLIP2, CLPTM1, CLU, CMIP, CMSS1, CMTM8, CNNM1, CNOT10, COX8A, CRK, CSE1L, CTPS2, CTSB,
CTSD, CUEDC1, CUL3, CUX1, DAG1, DEAF1, DENND1A, DHDDS, DHX57, DICER1, DNAJC10, DNAJC5, DNM1, DNMBP, DOCK10, DTNB, DYNC1H1, E2F3, ECPAS, EDARADD, EDF1, EEA1, EEF1D, EEIG1, EFTUD2,
EIF2B3, EIF3A, EIF4G1, EIF4G2, EIF4G3, EIF5AL1, ELF3, ELMO1, ENO1, EPHX1, EPN2, ERGIC1, ERMP1, ESF1, ETF1, ETFA, ETV6, EXOC6B, FADS2, FAM111B, FANCA, FANCC, FANCI, FARP1, FARS2,
FBXL17, FBXL18, FBXL5, FDFT1, FGD6, FLNA, FLNB, FTH1, FTL, GALNT10, GAN, GAPDH, GCLC, GCLM, GCNT2, GDI2, GFOD1, GLIS3, GNPDA1, GPATCH2, GPR39, GPX2, GRAMD1B, GSR, GTF2I,
GULP1, HACD3, HADHA, HADHB, HDAC8, HIBADH, HIF1A, HMMR, HMOX1, HNRNPA1, HNRNPA2B1, HNRNPU, HPCAL1, HSP90AA1, HSP90AB1, HSP90B1, HSPB1, HSPH1, IGF1R, IGF2BP1, IGFBP4, IKBIP, ILF3, INVS, IRF3,
ITGA6, JMJD1C, JPT1, JUP, KDELR1, KDM4C, KMT2C, KNTC1, KPNB1, KRT18, KRT7, KRT8, KRT81, KTN1, LAMB1, LAMC1, LARGE1, LASP1, LETMD1, LHFPL2, LIMD1, LMNB1, LRIF1, LRP6, MAD1L1,
MAP3K13, MAP7, MARK3, MASTL, MAVS, MBTPS1, MED13L, MEGF9, MGST1, MGST3, MIS18BP1, MKI67, MON2, MORC4, MOSMO, MPG, MPRIP, MRTFA, MTCL2, MTHFD1, MUSK, MYO10, MYO18A, MYO1E, MYO9B,
MYOF, MZT2A, NAA15, NCAPD2, NCAPD3, NCAPG2, NCOA7, NDRG3, NEIL3, NFE2L2, NFX1, NKAIN3, NOP2, NOTCH3, NOVA1, NQO1, NRCAM, NRG2, NRIP1, NRP1, NSA2, NSD1, NSD2, NSMCE2, NUCB1,
NUCKS1, NUDC, NUP155, NUP160, ODF2, OLA1, OSMR, PACS1, PACSIN2, PALB2, PARD3, PARD3B, PARN, PCDHB16, PCED1B, PCNX2, PDE10A, PDE4B, PDE4D, PDE7B, PDIA6, PFN1, PHF19, PHGDH, PKM,
PKP4, PLCH1, PLD3, PLD5, PLEC, PLEKHA6, PLIN4, PLOD1, PNKP, POLA1, POLA2, POLK, POLR1A, POLR2L, PPP1R13B, PPP2R5E, PPP6R3, PRC1, PRDX1, PRELID1, PREPL, PRIM2, PRKCE, PRKD2, PRKDC,
PRPF38B, PRR14L, PRRC2C, PRTFDC1, PSMA4, PSMD1, PTBP1, PTGES2, PTGES3, PTGR1, PTMS, PTPN14, PTPRG, PUM3, QRICH1, R3HDM1, RAB10, RAB3GAP1, RAD51B, RAPGEF1, RARB, RBFOX3, RBM15, RBM47, RBMS1,
RDH11, RFWD3, RGS3, RHBDD1, RNF213, ROCK1, ROCK2, RPL10A, RPL14, RPL35, RPL38, RPL7L1, RPS19, RPS8, RSPO3, RSRC1, RTN3, S100A10, S100A4, SAE1, SATB2, SCARA5, SCD, SDCCAG8, SEC11A,
SEMA3A, SERPINA2, SERPINE1, SETD3, SETD5, SFXN1, SIPA1L3, SKA2, SKAP2, SLC1A5, SLC22A23, SLC22A3, SLC35E1, SLC3A2, SLC4A2, SLC7A11, SLC7A5, SLC7A7, SMARCA2, SMARCC2, SMC4, SMG6, SNRPA1, SNRPB, SNX4,
SON, SORT1, SPATS2L, SPECC1, SPIDR, SPTAN1, SPTBN1, SQSTM1, SRBD1, SREBF1, SSH2, ST3GAL2, STAM2, STAT6, STIL, STX8, SUPT16H, SUPT3H, SYBU, SYNE2, SYT1, TACC3, TADA2A, TAF12, TAF15,
TAGLN2, TAOK3, TBC1D22A, TBC1D5, TBL1X, TBL1XR1, TCOF1, TEAD1, TERF2, TGFB1, THADA, THSD7A, TK1, TKT, TM7SF3, TMEM120B, TMEM181, TMPO, TMX2, TNKS, TOB1, TOP2A, TPD52, TPI1, TPR,
TPX2, TRAPPC12, TRERF1, TRIM28, TRIM9, TRIO, TRPM7, TTC17, TTC19, TUBA1B, TUBB, TULP4, TXLNG, TXN2, TXNDC12, TXNRD1, UBA1, UBE2O, UBE2R2, UBL4A, UBR3, UEVLD, UGDH, UGGT2, UQCC1,
USP47, USP48, USP8, UTP20, UVRAG, VDAC2, WDR45B, WWOX, WWTR1, XRCC5, YARS1, ZCCHC7, ZFP64, ZMYM4, ZMYND8, ZNF124, ZNF207, ZNF346, ZNF367, ZNF586, ZNF609, ZNF652, ZRANB3, ZSWIM6, ZZEF1
